Organism: Homo sapiens
Source: Enrichr library LINCS L1000 Chem Pert
Set type: genes differentially expressed after treatment with a drug or compound
Resource: https://clue.io/

Up-regulated or higher (1):
COL4A1

Down-regulated or lower (14):
- FERMT2 (FERM domain containing kindlin 2)
- COPZ1 (coat protein complex I subunit zeta 1)
- ITIH4 (inter-alpha-trypsin inhibitor heavy chain 4)
- IGFALS (insulin like growth factor binding protein acid labile subunit)
- COCH (cochlin)
- RASA1 (RAS p21 protein activator 1)
- MARS1 (methionyl-tRNA synthetase 1)
- SYNRG (synergin gamma)
- NPY (neuropeptide Y)
- TGFBR2 (transforming growth factor beta receptor 2)
- PGAM1 (phosphoglycerate mutase 1)
- CUL4B (cullin 4B)
- H2BC8 (H2B clustered histone 8)
- CLOCK (clock circadian regulator)

Gene set: CPC013 HT29 6H-BRD-K93899689-10.0
